nitrofural
Homo sapiens, DSigDB

Evidence: expression signature from Connectivity Map microarrays

Down in HL60 cells (3):
- LINC00273 (long independently transcribed non-coding RNA 273)
- SLC16A3 (solute carrier family 16 member 3)
- EIF5A (eukaryotic translation initiation factor 5A)

Up in MCF7 cells (1):
- DMP1 (dentin matrix acidic phosphoprotein 1)

Down in PC3 cells (231):
GNS, TMEM11, UROD, RRM1, LOC100996724, TSPAN4, BUB1, FARSA, PPP2R5D, PDE6D, RBX1, UQCR10, ACTB, MIR3620, UPK3BL1, CNOT3, CCN1, GLUL, CLU, NBPF7P, SENP2, FCF1, EHD1, SPAG9, TBCB,
PGD, PKM, CHURC1-FNTB, IDH3G, OAZ1, PLAUR, MRPS12, KRT19, BANF1, MYOF, HNRNPC, U2AF2, JPT1, TAGLN2, UBTF, TAF9B, GNAI2, SEC23A, NEDD8, EIF5A, FH, TMED2, EPHX1, GAPDH, SRSF1,
NDUFB8, NOX5, CTTN, SCAMP1, PSMC3, NBPF11, APLP2, NONO, IGFBP4, FKBP4, SEC24C, CLDN4, DNAJB6, RPS6, FNTB, ADISSP, DCAF16, KPNA1, CLPTM1, WDR70, PICALM, SNW1, QSOX1, KDELR1, POLR2J3,
PDE4DIP, NDUFV1, FKBP1A, GINS4, LSM7, TXN2, P4HB, TSR1, CDCA3, SNORD84, LINC00273, LY6E, PPIE, ZPR1P1, EIF4G1, NOP16, SRGN, DCTN1, MET, WDR74, DYNLRB1, LSM4, TSN, HMG20B, POLR2F,
NDUFS8, UBAP2L, ID1, PQBP1, SPTLC1, ZPR1, KRT8, BCL2L1, EMP3, PRMT1, NBPF8, EXOC5, YWHAZ, CAPN7, TUBB3, PFDN5, SZRD1, SF3B5, MAPK1, CAT, MCM7, DDX39B, POLR2J2, G6PC3, CDK16,
TAF12, BIRC5, AP1S1, NXT2, MAP3K7, PPIF, METTL13, CYB5B, SELENOT, TUBB4B, ATM, B2M, ZNHIT1, NRBP1, AK2, POLR2E, SNRNP40, RANGAP1, HADHA, NUP62, PSEN1, MED6, PXN, DDA1, CXCL8,
ATP6V1G2-DDX39B, LDLR, PLEC, ARF1, COPE, ABCF2, GANAB, OTUB1, CD59, CALU, PRPF4, COPA, XPNPEP1, BHLHE40, PRKDC, FOXO3, ARF3, NBPF12, EEF1A2, NBPF14, BRD2, GDI2, FLNA, BTG1, PHLDA1,
TRRAP, HSPA8, GCHFR, EXOSC2, HES1, UBA1, STX8, NBPF9, SNORD14D, PFN1, RPL11, OAZ2, MPDU1, UBE2G2, KLHDC3, PPP2R1A, ARID1A, ARFGEF1, MAT2A, HSP90AB1, MIR4691, PRPF31, SNORD14C, PSAP, EIF2S3,
TRAPPC2L, HNRNPH1, DDOST, TMEM135, LOC100996761, SLC29A1, H2BC12L, NBPF15, BSCL2, HNRNPUL2-BSCL2, COL6A2, ANP32A, STIP1, FOXO3B, DRAP1, NBPF10, SUMO3, SKP2, PPP1CA, CARHSP1, DDX3X, TPI1, POLR2J4, ABT1, SHMT2,
SMARCA4, MAX, NSD2, PPM1G, ATP6V1A, YWHAE

Up in PC3 cells (71):
ACAP2 ACOX3 ANKRD12 APLP2 ATP6V0E1 COX5B DHX29 EBP EEF1D EEF1E1 EIF4B EIF5B ENO1 EPS15L1 ERAP1 EZR FBXO11 GGCX GRSF1 GUK1 H3-3A HSP90B1 IER3IP1 IK MAGT1
MARCKS MCL1 MCM9 MRPL52 MSRB2 NCKAP1 NOP14-AS1 NPEPPS NUCKS1 OAZ3 P2RX5 PGK1 PICALM PMCH PRRC2C RANBP1 RC3H2 RGL1 RHEB RMND5B RPAIN RPL14 RPL27A RPL37A RPL38
RPLP2 RPS10 RPS11 SFT2D2 SKI SLC3A1 SNRPE STYK1 TBL1X TCF3 TFG TMCO6 TMEM268 TRAM1 TXN UBE2I UBE3B VDAC3 YY1 ZNF174 ZNF814
